Organism: Homo sapiens
Source: Enrichr library Table Mining of CRISPR Studies
Set type: hits from tables of published CRISPR screens

Genes (19):
- CALU (calumenin)
- PPP3CB (protein phosphatase 3 catalytic subunit beta)
- CAMK2B (calcium/calmodulin dependent protein kinase II beta)
- CAMK2D (calcium/calmodulin dependent protein kinase II delta)
- NFATC3 (nuclear factor of activated T cells 3)
- ATP2A3 (ATPase sarcoplasmic/endoplasmic reticulum Ca2+ transporting 3)
- CHRNE (cholinergic receptor nicotinic epsilon subunit)
- TRDN (triadin)
- KCNN1 (potassium calcium-activated channel subfamily N member 1)
- RYR1 (ryanodine receptor 1)
- ATP2A1 (ATPase sarcoplasmic/endoplasmic reticulum Ca2+ transporting 1)
- PPP3CC (protein phosphatase 3 catalytic subunit gamma)
- CAMSAP1 (calmodulin regulated spectrin associated protein 1)
- PPP3CA (protein phosphatase 3 catalytic subunit alpha)
- ATP2B3 (ATPase plasma membrane Ca2+ transporting 3)
- TNNT3 (troponin T3, fast skeletal type)
- CACNA2D1 (calcium voltage-gated channel auxiliary subunit alpha2delta 1)
- MEF2D (myocyte enhancer factor 2D)
- CACNA1S (calcium voltage-gated channel subunit alpha1 S)

Gene set: Pn calcium handling alternative exon, PMC5577920 (Table2)
Study: PMC5577920
